Egfr afatinib pc adenocarcinoma mutagenesis, PMC6042104 (Table1)
Homo sapiens, Enrichr library Table Mining of CRISPR Studies

Study: PMC6042104
Set type: hits from tables of published CRISPR screens

Genes (10):
DNM3, EPS8, FYN, GSK3B, MYOF, NAV2, RABGAP1, RABGAP1L, RAF1, SOS1
